MYC ACTIVATION MOUSE GSE4356 CREEDSID GENE 752 UP
Mus musculus (genes given as human orthologs), ChEA3 benchmark signatures

Content: genes that go up after a single transcription factor is knocked out, knocked down or overexpressed (GEO study)

Genes (385):
IL1RN EVL PARP1 NUTF2 HSD3B7 CLPS TACC3 FASN MCM4 LGMN NRSN1 IDI1 PFDN2 TMEM97 PDK1 FAM120A SLC6A8 IVNS1ABP SNRPD1 UTP4 TCOF1 S100A8 MNDA PHTF2 CDT1
SMOC1 PPP5C BUB1 HSPA14 CHEK1 PTGES3 PNLIPRP1 APBB1IP SLC37A4 PTRH2 REG3G EZH2 GNPNAT1 LRRFIP1 SURF2 TUBA1B MAD2L1 CCL2 USP1 TOMM70 RPA2 NASP S100A6 ELOVL6 ALG5
AK4 CH25H IFI30 CCT8 PRSS3P1 CARM1 SDC4 BRCA1 NPM3 UCK2 NUP54 SSB LRG1 HARS1 MCM7 PTP4A1 TSPAN4 ABCG2 SYCN SAA3P HDC PDPN PNO1 SOD2 TOP2B
RBBP4 HNRNPR STYX ERH NUDT19 WWC1 RRP1B CDCA8 CSF1 CYCS TOM1L1 CEBPD POLA1 ODC1 PGK1 CKS1B MLLT3 TKT SLC7A5 AK2 ADIG SMC4 MRPL16 MRPL34 CEBPB
GMNN CXCL1 PHF5A BRCA2 TAMM41 MARCO HMGB1 SNRPD3 UBE2T MRPS15 JAG2 DTL MCM3 RNASEH2C FXYD3 RNASEH2A FANCM NPM1 KLK1 PSPC1 E2F1 PPP2CA CD53 BOLA2 PON1
PLK4 NRTN MCM10 CCDC80 GNG10 MYC CXCL2 DNA2 SET PRIM1 IFRD2 S100A9 NDUFAB1 GART B4GALNT1 UHRF1 TRNT1 VARS1 ACSL5 POLR3K BAG1 XDH CCND1 CUZD1 UXS1
CXCL13 GCAT KIF2A DDX51 STMN1 TYMS POLR1B DNAJC2 ILKAP EIF2B1 NEFH HCK ISYNA1 LSM3 CLEC4D AGAP3 WDHD1 PSMG2 NUCLEOLIN SOCS3 MCOLN2 EIF4EBP1 CASP4 NAP1L1 NOP58
CD72 DMBT1 ADIPOQ NOP16 PMM1 H2AZ1 CTRB1 CD14 SPPL2B COLGALT1 NUP85 TIMM23 EIF1 FCF1 GADD45B WDR55 RTN1 GMIP SETD6 HAUS6 PITPNM1 IBTK CD5L CTSE CIDEC
SLC39A8 PTCD3 DEK COMTD1 SSBP4 FMR1 LGALS3 PTMA SINHCAF NSUN2 LPL ARG1 HNRNPD BCAP29 TAF10 IL1B TUBA1C SNU13 PTDSS1 CELA2A TAF1D ECH1 RRS1 SLC35B2 STRAP
JPT1 RBMXL1 LAS1L RFC5 PPARG RAB33A NT5DC2 RAN PLAC8 PPAN TFDP1 HES6 CDCA7L CDCA5 RFC2 TCF19 THOP1 RFNG EIF2S1 SMC2 DDHD2 TTC14 EBNA1BP2 ADSL SUPV3L1
NIP7 USP2 C3 F3 HP TIMCC NHP2 RASA3 SLC16A1 TCERG1 SF3B6 FEN1 SEZ6 MGST1 JOSD1 ANKRD28 CD52 MCM5 SNRPA1 POLR2E MCM2 PSAT1 RAD50 TSKU FARSB
HMGB3 TRIM59 GRK6 REEP6 SLC29A2 PAK1IP1 CDK1 CDCA7 TFF2 SNRPE UCHL5 IMP3 MAT2A IPO5 CFD RBM3 EFTUD2 STRN3 REG3A LILRB4 NTMT1 ARHGDIG PNP PRSS2 SIVA1
DHX9 SERPINE1 THBS1 CDO1 BZW2 RB1 PTGIS LSM7 DNAAF10 ADPGK RABEPK SLC6A15 PDCD2 RRP12 UBE2E1 PCNA HSPA9 RANBP1 GBP2 CCL7 EIF1AX PIGA MRPS26 TIMM9 PES1
SURF6 SERPINB2 CXCL5 PNPT1 CHPT1 NOP56 ST6GALNAC4 NAPSA MSH2 PTGER4 PPM1G CYRIB VMP1 TOP2A RNASE1 HSPA5 TOPBP1 SLC35E4 MATN2 CSE1L BCAT2 PMS2 TMEM123 HNRNPA2B1 U2AF1
MECR LANCL1 PLIN4 NR1I4 AMY1A CLPP TFB2M BIRC5 CDC6 PHLDB1 GUSB RBBP7 SNRPG PHB2 IER3 POLE2 TYSND1 MXI1 CTPS1 CINP CDC7 PPP1CB ENKD1 LGALS1 TIPIN
SNRPD2 MRPL12 CETN3 CSTF2 ORC6 ANP32B SF3B5 NPTN DOCK5 DBI
